# DPYSL5

Organism: Homo sapiens
Source: Harmonizome dataset CM4AI KOLF21J CRISPRi Gene Perturbation Atlas
Set type: gene perturbation
Association: gene-gene perturbation associations by differential expression of gene A following perturbation of gene B
Measurement: gene expression by RNA-seq

dihydropyrimidinase-like 5. This gene encodes a member of the CRMP (collapsing response mediator protein) family thought to be involved in neural development. Antibodies to the encoded protein were found in some patients with neurologic symptoms who had paraneoplastic syndrome. A pseudogene of this gene is found on chromosome 11. Multiple alternatively spliced variants, encoding the same protein, have been identified. [provided by RefSeq, Dec 2011] (NCBI Entrez Gene Database, 56896)

Increased expression (204):
FRMD7, AKR7L, ZNF491, SACK1A, ENTHD1, CABP4, HCRTR1, TNFRSF6B, HES3, SOX14, MAP3K7CL, CARD18, FGF23, CES3, NTRK2, NTRK1, PLVAP, CD274, CD96, GRHL3, CLEC12A, CEMP1, DDN, TM4SF20, CXCL2,
HAS1, ADAMTSL5, C2orf80, MS4A14, FAM229A, FOXJ1, SPINK14, FAM216B, TNFSF10, TNFSF18, FAM86B2, PCDHGB3, OSR2, SH2D6, ZNF560, TMEM100, GJB5, AADACL4, SLC22A13, NFAM1, ATOH8, ZNF436, SPMIP9, OTOF, ROPN1L,
AVPR1B, KCNQ3, SPRR2F, TMPRSS4, OR1C1, BDKRB1, XKR3, OTOS, ARX, IQCN, RMP24, ZC3H11C, DNAAF19, HSFX3, STRIT1, RPS21-DT, H4C14, LHFPL7, GSG1L2, LY6K, HTR3E, C1orf162, LOC124905976, IL31RA, ESM1,
OR7C1, FAM43B, EDAR, DMP1, UBAP1, C1QL2, LSP1, INSRR, NDP, IL16, PRG4, MMD2, GDF6, BLNK, VCX3B, ARMS2, SLC12A3, FOXD4, CERKL, INPP4B, ISL2, RGCC, KLK11, SFRP5, ZFP92,
CWH43, CHIT1, CTXN3, PREP, DRD4, SV2C, DNA2, KLF1, PRKD2, WFDC6, ABTB1, KCNF1, PSKH2, FIBIN, KCNV1, MORN5, GDPD4, TSPAN19, C19orf18, POU4F1, GAS2L2, G3BP1, MEPE, SFTA2, TMEM255A,
GJC2, MSMP, EFCAB12, PRPH2, OTOP2, NT5C1B, IZUMO1R, RGS8, MOS, MYLK2, ORM1, ANKDD1A, ITGAL, OPRK1, PTGS1, DBT, ANKRD30A, SUN5, POTEJ, NUTM2D, FADS6, FUT3, HHIPL2, CD8A, SNTN,
SPINT4, ABCD1, LRRC38, ALLC, ACAN, XCR1, CLNK, TBC1D26, RBP5, CTF1, APOB, MBOAT4, ITIH6, GAGE10, STAB1, NMUR1, RRP7A, FGF7, PAG1, CHRFAM7A, BTBD19, ZNF671, PITX3, CCL27, PLCL1,
MARCHF3, OTX1, SEMA6D, CFAP99, GCSAM, EPB41L5, ANKIB1, SHFL, SKAP2, SEMA4G, NALF2, ZXDB, RMDN2, GATD1, PI4KA, YTHDF1, HSPB2, USP50, OTOA, ECT2L, ZNF404, TMEM70, HDAC9, PLCB2, CEP192,
UBE4B, ZNF891, SPARC, LEPROTL1

Decreased expression (109):
- AMPD3 (adenosine monophosphate deaminase 3)
- ADAMTSL4 (ADAMTS like 4)
- ARSI (arylsulfatase family member I)
- TNFSF13 (TNF superfamily member 13)
- SWI5 (SWI5 homologous recombination repair protein)
- GABRA1 (gamma-aminobutyric acid type A receptor subunit alpha1)
- TUBB8 (tubulin beta 8 class VIII)
- QRFPR (pyroglutamylated RFamide peptide receptor)
- MRPL55 (mitochondrial ribosomal protein L55)
- FBXW9 (F-box and WD repeat domain containing 9)
- LRRIQ1 (leucine rich repeats and IQ motif containing 1)
- HIPK4 (homeodomain interacting protein kinase 4)
- PLA2G15 (phospholipase A2 group XV)
- SPAG6 (sperm associated antigen 6)
- WHAMM (WASP homolog associated with actin, golgi membranes and microtubules)
- SLC22A9 (solute carrier family 22 member 9)
- HIC1 (HIC ZBTB transcriptional repressor 1)
- CLCN4 (Cl-/H+ antiporter 4)
- B3GNT4 (UDP-GlcNAc:betaGal beta-1,3-N-acetylglucosaminyltransferase 4)
- OXT (oxytocin/neurophysin I prepropeptide)
- IGFL4 (IGF like family member 4)
- SLC46A2 (solute carrier family 46 member 2)
- RPS15A (ribosomal protein S15a)
- SAMD11 (sterile alpha motif domain containing 11)
- XKR4 (XK related 4)
- MIPEP (mitochondrial intermediate peptidase)
- DUSP8 (dual specificity phosphatase 8)
- TMOD2 (tropomodulin 2)
- TAMALIN (trafficking regulator and scaffold protein tamalin)
- EEIG2 (EEIG family member 2)
- JHY (junctional cadherin complex regulator)
- ZNF28 (zinc finger protein 28)
- RERG (RAS like estrogen regulated growth inhibitor)
- OR2A12 (olfactory receptor family 2 subfamily A member 12)
- SCG2 (secretogranin II)
- ALK (ALK receptor tyrosine kinase)
- SLC2A4RG (SLC2A4 regulator)
- PKNOX2 (PBX/knotted 1 homeobox 2)
- DPF3 (double PHD fingers 3)
- KRTDAP (keratinocyte differentiation associated protein)
- RBM34 (RNA binding motif protein 34)
- MAP1LC3C (microtubule associated protein 1 light chain 3 gamma)
- KIF1C-AS1 (KIF1C antisense RNA 1)
- LRRC26 (leucine rich repeat containing 26)
- SEMG1 (semenogelin 1)
- SPEF2 (sperm flagellar and cilia associated 2)
- FAM222A (family with sequence similarity 222 member A)
- SCX (scleraxis bHLH transcription factor)
- PEBP1 (phosphatidylethanolamine binding protein 1)
- SNX31 (sorting nexin 31)
- COL17A1 (collagen type XVII alpha 1 chain)
- P2RX5 (purinergic receptor P2X 5)
- MLIP (muscular LMNA interacting protein)
- RELB (RELB proto-oncogene, NF-kB subunit)
- HLA-DOB (major histocompatibility complex, class II, DO beta)
- ART4 (ADP-ribosyltransferase 4 (inactive) (Dombrock blood group))
- AOC2 (amine oxidase copper containing 2)
- OBSCN (obscurin, cytoskeletal calmodulin and titin-interacting RhoGEF)
- TMEM255B (transmembrane protein 255B)
- TMEM163 (transmembrane protein 163)
- MAPK15 (mitogen-activated protein kinase 15)
- TULP1 (TUB like protein 1)
- AOC1 (amine oxidase copper containing 1)
- PPP1R3D (protein phosphatase 1 regulatory subunit 3D)
- TEX38 (testis expressed 38)
- PARP15 (poly(ADP-ribose) polymerase family member 15)
- GALNT14 (polypeptide N-acetylgalactosaminyltransferase 14)
- ZBBX (zinc finger B-box domain containing)
- CHRM2 (cholinergic receptor muscarinic 2)
- ASCL2 (achaete-scute family bHLH transcription factor 2)
- SGK2 (serum/glucocorticoid regulated kinase 2)
- TVP23C (trans-golgi network vesicle protein 23 homolog C)
- MCF2 (MCF.2 cell line derived transforming sequence)
- ARHGAP35 (Rho GTPase activating protein 35)
- C1orf74 (chromosome 1 open reading frame 74)
- HCN3 (hyperpolarization activated cyclic nucleotide gated potassium channel 3)
- KCNQ1 (potassium voltage-gated channel subfamily Q member 1)
- APH1A (aph-1A gamma-secretase subunit)
- FILIP1L (filamin A interacting protein 1 like)
- ABHD16A (abhydrolase domain containing 16A, phospholipase)
- CDPF1 (cysteine rich DPF motif domain containing 1)
- DIXDC1 (DIX domain containing 1)
- ITPRIPL1 (ITPRIP like 1)
- RHOA (ras homolog family member A)
- PTPN12 (protein tyrosine phosphatase non-receptor type 12)
- GTPBP10 (GTP binding protein 10)
- RPGR (retinitis pigmentosa GTPase regulator)
- MPV17 (mitochondrial inner membrane protein MPV17)
- LIAS (lipoic acid synthetase)
- FAM234B (family with sequence similarity 234 member B)
- KDM5B (lysine demethylase 5B)
- P4HTM (prolyl 4-hydroxylase, transmembrane)
- ANAPC2 (anaphase promoting complex subunit 2)
- ANAPC15 (anaphase promoting complex subunit 15)
- TMED7 (transmembrane p24 trafficking protein 7)
- TBC1D10A (TBC1 domain family member 10A)
- GAS2L1 (growth arrest specific 2 like 1)
- RGS16 (regulator of G protein signaling 16)
- PPP2R3A (protein phosphatase 2 regulatory subunit B''alpha)
- N4BP2L2 (NEDD4 binding protein 2 like 2)
- TOM1 (target of myb1 membrane trafficking protein)
- RPL23 (ribosomal protein L23)
- MAMSTR (MEF2 activating motif and SAP domain containing transcriptional regulator)
- ZNF527 (zinc finger protein 527)
- STARD13 (StAR related lipid transfer domain containing 13)
- HAUS4 (HAUS augmin like complex subunit 4)
- MACROD1 (mono-ADP ribosylhydrolase 1)
- PDCD2 (programmed cell death 2)
- TAF8 (TATA-box binding protein associated factor 8)
